Organism: Homo sapiens
Source: Harmonizome dataset LINCS L1000 CMAP Signatures of Differentially Expressed Genes for Small Molecules
Set type: small molecule perturbation
Association: gene-small molecule associations by differential expression of gene following small molecule perturbation
Measurement: gene expression by L1000 assay

Increased expression (47):
EIF5A, ANK3, IFI6, CTSS, ISG15, CIRBP, RPS27L, DUSP6, HDAC1, CASP10, GSDMB, CHI3L1, PDE4C, CDKN1A, GSTM3, MX1, RNF167, UROD, CHST12, TXNIP, HLA-C, HSPB1, AKR1C3, COL9A2, HERC5,
IFITM1, GLRX, ATP5IF1, ATP10B, DUSP1, ZIC1, MT1F, FKBP1B, ACBD3, DDB2, CAP1, GPX3, GDF15, GALC, MAN1A1, ZNF160, CHMP4A, OASL, 1060P11.3, SLC35E1, MINK1, ATP6V1D

Decreased expression (51):
- ADGRL2 (adhesion G protein-coupled receptor L2)
- ANK2 (ankyrin 2)
- APOD (apolipoprotein D)
- AUTS2 (activator of transcription and developmental regulator AUTS2)
- C7 (complement C7)
- CCL19 (C-C motif chemokine ligand 19)
- CD93 (CD93 molecule)
- CENPE (centromere protein E)
- CRYBG1 (crystallin beta-gamma domain containing 1)
- CXCL13 (C-X-C motif chemokine ligand 13)
- CXCL5 (C-X-C motif chemokine ligand 5)
- CXCL9 (C-X-C motif chemokine ligand 9)
- CYB5A (cytochrome b5 type A)
- EFEMP1 (EGF-like fibulin extracellular matrix protein 1)
- EIF4G1 (eukaryotic translation initiation factor 4 gamma 1)
- FASN (fatty acid synthase)
- FKBP5 (FKBP prolyl isomerase 5)
- FLRT2 (fibronectin leucine rich transmembrane protein 2)
- GATA3 (GATA binding protein 3)
- GPM6B (glycoprotein M6B)
- GRWD1 (glutamate rich WD repeat containing 1)
- H2BC12 (H2B clustered histone 12)
- HMGCS1 (3-hydroxy-3-methylglutaryl-CoA synthase 1)
- INSIG1 (insulin induced gene 1)
- KIF14 (kinesin family member 14)
- KIF20A (kinesin family member 20A)
- LTF (lactotransferrin)
- MGP (matrix Gla protein)
- MMP9 (matrix metallopeptidase 9)
- MPZL2 (myelin protein zero like 2)
- MSMO1 (methylsterol monooxygenase 1)
- MTUS1 (microtubule associated scaffold protein 1)
- MYH11 (myosin heavy chain 11)
- NR2F2 (nuclear receptor subfamily 2 group F member 2)
- NSDHL (NAD(P) dependent 3-beta-hydroxysteroid dehydrogenase NSDHL)
- P2RX5 (purinergic receptor P2X 5)
- PAICS (phosphoribosylaminoimidazole carboxylase and phosphoribosylaminoimidazolesuccinocarboxamide synthase)
- PAPSS2 (3'-phosphoadenosine 5'-phosphosulfate synthase 2)
- PPL (periplakin)
- SCD (stearoyl-CoA desaturase)
- SCGB1D2 (secretoglobin family 1D member 2)
- SCGB2A1 (secretoglobin family 2A member 1)
- SCGB2A2 (secretoglobin family 2A member 2)
- SERPINF1 (serpin family F member 1)
- SFRP1 (secreted frizzled related protein 1)
- SLC39A6 (solute carrier family 39 member 6)
- SLIT2 (slit guidance ligand 2)
- SQLE (squalene epoxidase)
- SRD5A1 (steroid 5 alpha-reductase 1)
- SYBU (syntabulin)
- TAGLN (transgelin)

Gene set: BRD-K12787259_CX-5461_HT29_24_h_3.33_um
